Organism: Homo sapiens
Source: Enrichr library LINCS L1000 Chem Pert
Set type: genes differentially expressed after treatment with a drug or compound
Resource: https://clue.io/

Up-regulated or higher (28):
TPBG EPN2 DDIT4 XYLT1 ALCAM FABP4 SLC25A13 KRT19 SSBP2 PROM1 PRAME CDH3 WNT5A SCYL3 IKZF1 MTSS1 MAGEA6 LY75 FRY TFAP2B GREM1 PBX1 ISOC1 TSPYL5 COL4A5
MAGEA3 CA2 PIK3R1

Down-regulated or lower (32):
C1QB, CCNB2, CD24, CDKN1B, CEMIP, CENPU, CKS2, COL9A3, DSP, EFNA1, FERMT1, GPX1, ID1, ID3, ISG20, KIF5C, KLK11, LCN2, LGALS3, LGALS3BP, LOC100505650, LTB, LYRM1, MAP7, MARCHF2,
MME, NFKBIA, RARRES2, SFRP4, SPP1, TARP, TGIF1

Set: LJP005 HS578T 3H-CYT387-0.37
